Organism: Homo sapiens
Source: Enrichr library Drug Perturbations from GEO
Set type: genes differentially expressed after treatment with a drug or compound
Resource: http://www.ncbi.nlm.nih.gov/geo/

Up-regulated or higher (105):
TNFAIP3, FAM53C, FGB, MT1X, MT1F, C1S, NEDD4L, LBP, HPX, FGG, JUN, RPL26, ORM1, CFL1, FOS, TENT5A, EIF1, PLA2G2A, ATP6V1B2, RSRC2, MAP1LC3B, EGR1, NR1H4, APOC2, ATF3,
ORM2, PPP1R15A, B2M, CCL20, KHDC4, H2AZ1, AQP9, SOD2, H2BC12, NXF1, CXCL8, MT1M, CRP, YPEL5, CDKN1A, AZGP1, SERPINA1, RPS27, LAMTOR3, RPL32, SDC4, H2BC8, H2BC5, CKS2, GDF15,
APOC3, LCN2, POMP, SERPIND1, MT1G, KLF6, RPL21, H2BC12L, FGL1, SPINK1, IFITM3, APOC1, RPL34, APOA2, IL32, RPL23A, MT1H, PHLDA2, FGA, CFB, MT1HL1, SLC30A1, MT4, PFDN2, APOH,
NFKBIA, SAA2, CYP1A1, COX7C, CHIC2, IFITM2, GEM, RRAD, TCEAL9, EEF1A1, SERPINA3, GC, RPL39, MT1E, ODC1, LOC100505584, RRAGC, HMOX1, APOA1, TNFRSF10B, HP, MAFF, RND3, RPL37, MT2A,
GADD45A, TSC22D1, RPL13AP6, NFIL3, RPL41

Down-regulated or lower (495):
VIM, DDX5, FAT1, TXNRD1, PSMA6, TCEA1, MRPL18, STAU1, RPS13, ASS1, IMP3, HMGB1, ECHS1, MYC, SELENOP, UGT1A4, TM4SF4, RPL10, PLIN2, GTF3A, GFPT1, NOP53, ALDH1A1, DDX1, PSMB1,
CSRP1, NDUFS2, UBE2E3, ZYX, MOCOS, ANXA6, PPA1, AKR1C3, CCT3, U2AF1, POR, HINT1, ECHDC3, ANP32B, SLC22A5, RPL19, ID2, PXDC1, PDLIM1, POTEKP, SNX3, UGDH, ACAA2, EIF4G2, EIF4A2,
GORASP2, INHBE, VNN1, STARD7, RTCB, MRPL34, PPIB, LEPROT, TMED5, ALDH3A2, EIF3I, EEF1A1P9, RAB5IF, RRAS2, ETFA, ATP5F1A, DERA, HDGF, PLOD2, CLPX, CEBPB, SUZ12P1, ACTN1, XBP1, SERPINE1,
EIF3CL, BAAT, EEF1G, KCMF1, MMADHC, HADHB, TKT, SDC1, HSP90B1, NBPF20, PDCD10, NBPF10, CRYZ, SEPHS2, KRT8, TMED9, TM9SF2, SQSTM1, MAT1A, NHP2, QARS, RPS9, MIR21, SAA4, FN1,
RAN, TUBA4A, CMPK1, CYC1, CCNI, GATM, HIGD1A, COPB1, ACAA1, CNIH1, RPL36A, RPL12, ID1, SYPL1, ANXA7, PSMB5, NCOA4, TSKU, RHOB, RPL3, GOLPH3, MYH9, NPM1, IGFBP1, CANX,
GCLM, CES1, BZW1, HNRNPC, TUBB, TSPAN6, C6orf62, CAT, EIF5, HEBP1, HSPA1B, TRAM1, RPS20, ESD, YWHAZ, CCT2, EIF2S2, NONO, XPOT, APOB, GOT1, HIF1A, MTIF2, HSPA8, MSRB1,
ITGAV, MANF, SNRPD3, PLS3, RTRAF, STRAP, ACAT1, LIPA, CNDP2, RPL26L1, MRPS35, FTH1, TOB1, GPNMB, EIF3D, ANGPTL3, GLDC, MSH3, PSMA1, TXN, PABPC4, EEF2, ARL6IP5, RPS2, CSTB,
LRRC8D, MRPL15, CTSB, RPL36AL, IDI1, CD9, RBP4, CREG1, S100A10, MSN, ACTR3, IKBKG, ILK, PRDX1, GBP1, SLC38A2, IMPDH2, CCT4, SRP9, KRT18, CCNC, RPS26, UQCRQ, RRAGA, DUSP1,
ACTR10, TOM1L1, PHB2, PCBP1, SH3D19, TMT1A, SEC61B, PTTG1IP, ALDH9A1, HSD17B12, PSMD14, GNAS, HADHA, ARHGAP29, PSMD6, RPL11, PGAM1, CYP2C18, TUBA1B, DSTN, DDIT4, RLIM, LGALS3, AARS1, RPL22,
MPST, PDIA6, PRDX3, ADI1, KDELR2, DNAJB9, IMP4, XPO1, TUBB4B, F8A1, SND1, NBPF15, MIF, CAV1, NUPR1, CERS2, HAUS2, CCT5, ANGPTL4, ATP5PD, ACADVL, RPL7A, PTMA, RPLP0P6, RPS7,
SRP14, CAPRIN1, SEC61A1, AKR1B10, CLIC1, ABLIM3, ZNF706, SPATS2L, HMGN1, ARPC1B, PTPRO, HSPA1A, TXNL1, HYAL1, CES2, SLC2A2, SEC31A, ACTG1, UQCR10, FILIP1L, SHLD2, XRCC5, CAV2, EEF1B2, ATP5MC3,
CCT6A, COX5A, USO1, ANXA2, MPC2, ALB, TFRC, BEX3, UQCRFS1, RTN4, SPCS1, TAX1BP1, TST, RAB6C, HAX1, SLC25A5, LGALS1, PON2, FLNB, SSR1, PGK1, TARS1, IL18, CLTC, REXO2,
CAP1, CDV3, HABP2, TGFBI, GCLC, RPS4X, NNMT, SLC25A6, HSPA5, STOM, ATP5F1B, GARS1, ARF4, TUBA1C, MYO1B, PSMA4, PSAP, HSPE1, FDFT1, CD151, RPS11, FZD5, CARS1, PABPC3, MBNL2,
ALDOA, ACSL1, RACK1, FADS3, DYNC1I2, ALG5, ATP1B1, CALM2, LDHA, DNAJB1, GNL3, JAK1, HERPUD1, APCS, ATIC, AOX1, PRR11, SQOR, SARS1, SEPTIN2, RPL13, GHITM, HPD, OPHN1, MKNK2,
PRDX4, PSMA3, BNIP3, OLA1, CD163, RHOC, PKD1P1, PRSS23, HNRNPA1P10, SDHA, STBD1, RPL10A, EDF1, TNPO1, FUCA1, FSTL1, TMEM123, RPS3, UGT1A10, TPM1, GMFB, DHCR24, WDR1, TXNDC9, RPLP0,
AZIN1, NHERF1, RFTN1, PSMD1, RIC8A, MGAT4B, GSTO1, NACA4P, CITED2, EFR3A, MORF4L2, SLC27A2, TSLIG3A, HNRNPR, ATP5PB, EIF3M, CORO1C, RPL8, SLC39A14, HYOU1, ATP5F1C, TUBB3, RPN2, GBE1, SPCS2P4,
RPS6, FAU, YWHAB, HSPD1, GNB1, AKR1C2, RAB1A, HSPH1, ADSL, NPTN, GDI2, TRIB1, KARS1, ABCC2, AKR1C1, EIF4H, SERBP1, BAG3, CYB5R3, BIRC2, VDAC2, OAZ1, FTH1P5, SUMO2, BHMT2,
SH3GLB1, MORF4L1, RPL4, CYP3A5, TRIB3, ACTN4, MGLL, HNRNPA1, BMP2, PSAT1, CLU, UBA1, NARS1, EIF4A1, SRP19, CCN1, GOT2, GLO1, DYNLL1, LRRC59, PGM1, GLRX, A1CF, HSPA9, ENO1,
IDH1, AADAC, MGST3, CCN2, DLD, PSMG2, EIF3L, CDIPT, YWHAQ, PDIA3, LGALS4, NDUFAB1, NME1-NME2, FTL, HSP90AA1, PEBP1, HSPB1, UGP2, PALLD, COPB2, DIPK1A, JUND, SLC25A3, FLNA, DDAH1,
DDOST, CD81, AKAP12, FLRT3, PTGES3, ADAR, CYCS, SOD1, RARS1, P4HB, PABPC1, MTCH2, DNAJA1, PDZK1, CLDN1, CAPN2, POLR1D, MRPL3, ARPC5, AQP3

Gene list: grepafloxacin 72474 human GSE9166 sample 2627
Study: GSE9166
